Perturbed factor: GRHL3 (DataSet_01_336)
Organism: Homo sapiens
Source: KnockTF
Method: differential expression after knockdown or knockout of a transcription factor or cofactor; direction is not given

Most changed genes, in the source's order (500):
GRHL3, MIR10B, ALDH3B2, KRTDAP, SDR9C7, CNFN, SPRR3, SBSN, ANKRD22, KRT23, GPR15LG, GDPD3, KRT15, CRCT1, DSC1, KRT1, STEAP4, NCCRP1, RPTN, MIR136, S100A12, KRT10, RDH12, MIR199A1, LORICRIN,
TGM1, ERP27, LY6D, EPHX3, PLA2G4E, SERPINB4, ZNF847P, AQP9, SPINK5, BBOX1, KRT13, SULT2B1, IGFL1, AKR1B10, FOXN1, ZNF750, SERPINB3, PART1, FOS, S100A9, DSG1, LY6G6C, ID1, TMPRSS13, MIR135A2,
MAFB, IVL, COL8A1, LCE3E, TMEM45A, BNIPL, GRHL1, A2ML1, IL6, CALML5, SERPINB13, SPRR1A, ENDOU, TMPRSS4, OVOL1, TTC39A, CXCL11, BLNK, KRT19, SPDYE3, HRNR, CLIC3, HOPX, CRABP2, MIR302A,
ARG1, FABP5, SNORD114-2, CWH43, KLK6, PTPN22, MET, C3, TMEM229B, S100A7, TMPRSS11E, ALOX12B, KLK7, SACK1C, DEFB1, TMEM79, DAPL1, RHCG, KLK10, PLA2G4F, CLEC7A, MIR302B, ID2, SLC39A2, SCEL,
DDIT4, SPIC, KLK5, OR51D1, FLG2, WFDC5, ELF3, TMEM45B, NEBL, KRT80, SLC7A2, NECTIN4, LCN2, CDSN, NMRAL2P, MIR26A2, PDIA4, DEFB103A, PGLYRP3, DLX3, FRG2C, TPRG1, PI3, MIR520B, MIR492,
MAP2, ROCK1P1, BHLHE40, IGFL3, METRNL, KLK11, KRT16, H3C3, WFDC12, TARS1, ZNF578, TFPI2, SLPI, SPRR2B, SEC62, RAPGEFL1, IL1RN, HPGD, TFEC, GLTP, KYNU, COXFA4L2, MIR520C, MIR96, S100A8,
CYB5A, NRCAM, CLDN17, PIK3C2B, HSPB8, NMU, ASPRV1, CLDN4, RASGEF1B, IRAK3, CYP4Z2P, SMOC1, PGLYRP4, TNFSF15, SPRR1B, C1QTNF9, SPRR2A, DNASE1L3, DNER, TM7SF2, PPP1R3C, AKR1C4, DKK1, SNORA69, LOC284379,
CR1, IL33, CSTA, EREG, SPINK9, MIR517C, DLEU2L, HMGA2, EPGN, USP2, MIR124-1, SPRR2D, CA2, TCEA3, TLL1, PODXL, XKRX, RD3, HES1, ZNF185, MIR148A, PAQR5, NDFIP1, BTN3A3, IRS2,
LYZL2, AKAP12, SEMA6A, LGALS13, IL1B, RARG, MMP9, MIR106A, KLK8, FGL1, TDO2, OR4N4, KCNMA1, LYPD5, CCDC125, PGM2L1, ATP6V1C2, MIR124-3, SIPA1L2, SNORD56B, THEM5, GNRHR, GBA1, ACSL1, ITGA5,
FAT4, DGAT2, GNGT1, PLLP, VNN3P, ITGB8, TAGLN3, LYPD6B, GPRC5A, MIR208A, ANPEP, CAPSL, TGFBR3, GOPC, FABP12, PPFIBP2, SH3BGRL2, LOX, CD36, KLF10, FAM162A, MYLIP, CALN1, ROS1, CRYAB,
UBA7, FMO1, AADACL2, FBN1, NDRG2, YIPF6, JAG1, DUSP10, MBTPS1, CXCR1, MPP7, DLX5, PNLIPRP3, NFE2L3, ABTB3, OR5K1, TXNIP, ETV1, LTBP2, COL1A2, CALML3, INO80E, ATP10B, SLC36A1, SEL1L,
P2RY2, TP53AIP1, ACER1, RBPJ, OR5K2, RNASE11, TENT5B, SLAMF6, LTBP1, KLF8, MYO3B, ERAP1, GSTA4, LHX8, CCBE1, SRPRA, UGT2B4, TGFB2, PLA2G4A, ABCA12, PPP2R1B, TMPRSS11D, THBS2, SLC27A2, CMKLR2,
GLRX, MMP3, EGR1, NOTCH3, CASP14, SLC44A3, SERPINB7, CYP2B6, ZBTB16, PTGS1, CYTIP, DLL1, CST6, IER2, PPL, TAPT1, RFXAP, HSPG2, ELOVL4, NID1, PHLDA2, SUSD1, SLC19A1, PBOV1, CLDN1,
NEFL, RAET1E, VNN1, FBXO27, BACH2, COL1A1, EDN2, XCL2, MIR27A, PALMD, MIR495, RASSF8, EPHA4, AGRN, VEGFA, RLN2, VGLL1, F2R, ADAMTS1, HP, IL20, ASB15, CXCL10, ERCC5, LAMA1,
MIR200C, LRRC8B, DMKN, MELTF, PXDN, INPP5D, REDIC1, CIT, SCG2, HOMER2, CXXC5, CRYBG2, SMPD1, GLB1L, MIR24-2, LYPD6, MEG3, RHBDF2, FBLN5, ADH1B, MLLT11, SLC36A3, OLFM3, STAC, C6orf120,
PIK3IP1, CCL5, MIR320C1, CASTOR2, TTC1, FBN2, SNORD24, HSD17B11, MIR145, GJB6, NQO1, MINAR1, OR5P2, RASA3, PTPMT1, ZC3H12C, CCDC68, GPX2, ADAP2, RAET1L, STARD13, LRATD1, TNC, KCNH5, HOOK1,
NT5E, SNORA22, ORM2, TXNDC8, SERPINE2, ENO2, FLRT2, TCAF2, TNRC6C, VEGFC, NEXN, PLXNA1, TNP1, CPA3, OR7E91P, CLDN7, SNORD45A, OR2T1, VN1R5, IL12RB2, PRR11, S1PR1, MIR194-1, SLC46A3, SLC4A4,
BCL6, DOCK10, TMEM131L, LARGE2, CCN2, B3GNT9, LYPD3, NEDD9, MGAM, CCND3, SNORD25, PMAIP1, PCDH18, TRIM16, ELL3, IQGAP3, CKB, PLD5, GRPR, UGT2A3, RORA, KRT78, MIR29C, TRAM2, INA,
STX19, CYP3A4, RAD9B, TLR2, ACSM2A, PCDHB1, SEMA3D, LOC100129345, COL4A2, FAM133A, RNF152, SLC22A16, HSD17B13, DDAH2, ZFP36, TCP11L2, SNORD114-26, GK, SERPINB1, KRT16P2, ACTA2, RAB25, LINC02877, MYO5B, GAA,
PTPN21, PHLDA1, SNORA62, TPD52, KRT81, CDH12, MAPK13, FBLN1, LILRA3, PNPLA3, CAPNS2, TMEM204, KCNJ6, ARLN, IFIT1, ABCC3, CCDC102B, PDZK1IP1, POSTN, PSG4, ARL11, INSL5, SPINK7, RASGRP3, BTNL3
